# Narciclasine

Organism: Homo sapiens
Source: Enrichr library LINCS L1000 Chem Pert Consensus Sigs
Set type: genes differentially expressed after treatment with a drug or compound
Resource: https://maayanlab.cloud/sigcom-lincs/#/Download

Up-regulated or higher (237):
SIK3, TPSAB1, ALDH1A3, DLC1, PER2, CCN1, JUNB, TUFT1, ARHGAP29, EPHA2, BACH1, RSRC2, KLF9, TM4SF4, NRIP1, SIK1, KDM6B, EGR3, ID2, INTS6, TKTL1, CYP1A1, EDN1, CDKN2AIP, PPP1R10,
CXCL1, ADRB2, FST, CSGALNACT1, FOSL1, BTG2, IGFBP5, NR4A1, PSPC1, GATA6, CLU, SRSF11, USP11, ETS1, NEDD9, LMCD1, PPP1R15A, TNFRSF12A, RHOB, ATF1, ZNF586, SFRP1, BIRC3, TSC22D2, BTG3,
KRT10, JMJD1C, CDH6, SOX4, SELP, IER3, FOSL2, GADD45A, RRP12, LIMA1, RELB, AREG, ATF3, DDX10, RAE1, HBEGF, DUSP14, TIPARP, TGFB2, HMMR, ACKR1, WEE1, CD83, COL14A1, ACKR3,
PHLDA1, YTHDC1, RGCC, CENPE, SELE, BTG1, ELN, EPHA4, KDM5B, EMP1, CXCL8, KLF4, SMAD3, KLF7, GBP1, MCL1, CNOT4, PMEPA1, CTNNAL1, KLF10, CCNL1, GEM, ING3, TNC, SDC4,
EREG, RASSF1, SERPINB2, EGR1, BRD4, ID3, IL6, HDAC9, BAZ2B, DAAM1, ZNF430, NR4A2, DEPP1, BHLHE40, ANXA3, ZBED2, RND1, AMOTL2, CHIC2, MYOF, ODC1, PIM1, PTHLH, NR4A3, ELF1,
CLK4, PLAU, KRT7, TPSB2, BEX1, F2RL1, NFKBIA, PILRB, ABLIM1, ZNF274, KDM6A, SOCS3, KLF5, ZC3H12A, TBX3, MAFF, LIF, ID4, ARID4B, IER2, FLRT3, ARID5B, C7, DUSP1, PLK2,
CHMP4A, DNMBP, GSTM3, EGR2, GPRC5A, EFNA1, CPA3, HES1, APOLD1, RLF, NFKB1, GADD45B, P3H2, SNAPC1, PEG3, F3, CENPU, ZSCAN18, CEBPD, REL, UBAP2, SOX9, MYC, LIPG, JUN,
DMTF1, UBR4, BMP2, GPATCH8, LDLR, ADM, PTGS2, INSIG1, CXCL2, DLX2, ZHX2, KMO, TAF1D, GTPBP4, BRD2, AKAP12, FOS, TRMT13, VTCN1, CCL2, TNFAIP3, TSC22D1, THBS1, EFNB2, FNDC3B,
NUP58, THUMPD2, LMO3, DUSP8, KLK10, UTP14A, MED13, SLC12A2, PTBP2, CXCL3, DNAJB2, PER1, PTGER4, SCAF8, CADM1, ATF7IP, IL1B, DUSP10, TNIK, ZFP36, IRS2, FOXO3, PMAIP1, KLF6, TLE4,
ERBB4, FOSB, SCYL3, FILIP1L, CCL20, STK38L, AKAP8L, IRF1, HMGCS1, MID1, BAMBI, IGF1R

Down-regulated or lower (240):
A2M, ABCG1, ACTA2, ADCY9, AGPAT5, AKR1C1, AKR1C2, ARHGEF2, ASB13, ASNS, ASS1, ATP2A2, B4GALT5, B4GAT1, BCAP31, BCHE, BLVRA, BNIP3L, BPIFA1, BRD3OS, CA12, CACYBP, CALHM2, CAMKK2, CANT1,
CAPNS1, CARM1, CBR1, CBR3, CBS, CCNG1, CCPG1, CDK2AP1, CEACAM7, CHAC1, CLCA4, COCH, COL3A1, COL6A1, CP, CPOX, CPT1A, CSTA, CSTB, CTBP1, CTSL, DDIT4, DNAJB1, DPYSL2, DUSP7,
ECI2, EEIG1, EIF4EBP1, ENO2, EYA2, FAM114A1, FCGBP, FCHSD2, FKBP11, FKBP1A, G6PD, GABRP, GALNT12, GALNT6, GCLM, GFPT1, GLRX, GLTP, GNA11, GNPTAB, GPD1L, GPI, GRAMD4, GREM1, GRN,
GSR, HERPUD1, HMOX1, HOXA10, HPGD, HSP90B1, HSPA1A, HSPA6, HSPA8, HSPD1, IDH1, IDO1, IMPA2, INHBE, IQSEC1, IRAK1, ISCU, ITPR3, JTB, KAZN, KBTBD11, KEAP1, KIF2A, LIPA, LMO2,
LOX, LPCAT4, LY6E, MAT2A, ME1, METTL9, MGST3, MICAL2, MID1IP1, MKNK2, MLEC, MLLT11, MLXIP, MMP11, MOCOS, MPST, MPZL1, MPZL2, MRPS2, MSRB1, MTHFD2, MTMR4, MUC16, MUC4, MXI1,
NAGA, NAGPA, NARF, NCK2, NETO2, NMU, NQO1, NR2F6, NUP62, NUPR1, OAZ1, P4HA2, PCGF2, PCK2, PDIA6, PFN2, PHGDH, PIR, PKM, PLAC8, PLBD1, PLXNA1, PODXL, POLR2I, PPM1H,
PPP1R3C, PROM1, PSAT1, PSCA, PTDSS1, PTP4A2, PYCR1, QPRT, RAB40B, RAB6A, RALGDS, RARRES1, RIMS3, RNASE6, RNASET2, RNF187, RNF4, RPS6KA2, RTN1, RUSC1, S100P, SAC3D1, SCD, SCGB2A1, SCNN1A,
SCPEP1, SEL1L, SEL1L3, SEMA4C, SEPHS2, SERPINB3, SERPINB4, SERPINH1, SESN1, SH2B3, SHMT2, SKP2, SLC1A1, SLC1A5, SLC25A6, SLC31A1, SLC33A1, SLC39A6, SLC61A1, SLC7A1, SLC7A11, SPCS3, SRGN, ST3GAL6, STARD7,
STEAP1, STEAP3, STK24, SULT1A1, TALDO1, TBC1D16, TBC1D2B, TBCB, TBL1X, TKT, TM9SF2, TMEM109, TMEM243, TMEM268, TMEM97, TPBG, TPGS2, TPST2, TRAK2, TRIB3, TSEN34, TSKU, TUBB, TUBG1, TWF2,
TXN, TXNRD1, UBAC1, UBL4A, UCHL1, UCP2, VLDLR, VOPP1, WFS1, WIPI1, WSB2, XBP1, XPOT, ZDHHC7, ZFP64
